Organism: Homo sapiens
Source: Harmonizome dataset Tahoe Therapeutics Tahoe 100M Perturbation Atlas
Set type: drug perturbation
Association: gene-drug perturbation associations by differential expression of gene following drug perturbation
Measurement: gene expression by RNA-seq

Increased expression (100):
- CEACAM5 (CEA cell adhesion molecule 5)
- FTH1 (ferritin heavy chain 1)
- FGFR2 (fibroblast growth factor receptor 2)
- CTNNB1 (catenin beta 1)
- KRT8 (keratin 8)
- S100A6 (S100 calcium binding protein A6)
- MBNL2 (muscleblind like splicing regulator 2)
- GMDS (GDP-mannose 4,6-dehydratase)
- CEACAM6 (CEA cell adhesion molecule 6)
- ARIH1 (ariadne RBR E3 ubiquitin protein ligase 1)
- LOC112694756 (uncharaterized LOC112694756)
- NPSR1 (neuropeptide S receptor 1)
- EIF2S2 (eukaryotic translation initiation factor 2 subunit beta)
- KDM6A (lysine demethylase 6A)
- ARHGAP32 (Rho GTPase activating protein 32)
- LPP (LIM domain containing preferred translocation partner in lipoma)
- SIK3 (SIK family kinase 3)
- IARS1 (isoleucyl-tRNA synthetase 1)
- ZCCHC7 (zinc finger CCHC-type containing 7)
- EXT1 (exostosin glycosyltransferase 1)
- CDK6 (cyclin dependent kinase 6)
- EEF2 (eukaryotic translation elongation factor 2)
- TRA2A (transformer 2 alpha homolog)
- ZFAND3 (zinc finger AN1-type containing 3)
- HDAC9 (histone deacetylase 9)
- KRT17 (keratin 17)
- KLF5 (KLF transcription factor 5)
- HNRNPDL (heterogeneous nuclear ribonucleoprotein D like)
- MSI2 (musashi RNA binding protein 2)
- KRT18 (keratin 18)
- RAB7A (RAB7A, member RAS oncogene family)
- PTPRK (protein tyrosine phosphatase receptor type K)
- TAS2R14 (taste 2 receptor member 14)
- TMSB10 (thymosin beta 10)
- ANKRD11 (ankyrin repeat domain 11)
- ITCH (itchy E3 ubiquitin protein ligase)
- PPP6R3 (protein phosphatase 6 regulatory subunit 3)
- KLHL29 (kelch like family member 29)
- LAMB3 (laminin subunit beta 3)
- PTPRJ (protein tyrosine phosphatase receptor type J)
- SLC2A1 (solute carrier family 2 member 1)
- WARS1 (tryptophanyl-tRNA synthetase 1)
- PPP1R15A (protein phosphatase 1 regulatory subunit 15A)
- MAP3K13 (mitogen-activated protein kinase kinase kinase 13)
- RBM39 (RNA binding motif protein 39)
- OGT (O-linked N-acetylglucosamine (GlcNAc) transferase)
- YTHDF3 (YTH N6-methyladenosine RNA binding protein F3)
- TFRC (transferrin receptor)
- P4HB (prolyl 4-hydroxylase subunit beta)
- FASN (fatty acid synthase)
- FRMD5 (FERM domain containing 5)
- AUH (AU RNA binding methylglutaconyl-CoA hydratase)
- ARHGDIA (Rho GDP dissociation inhibitor alpha)
- PGM3 (phosphoglucomutase 3)
- YWHAE (tyrosine 3-monooxygenase/tryptophan 5-monooxygenase activation protein epsilon)
- RAB14 (RAB14, member RAS oncogene family)
- SND1 (staphylococcal nuclease and tudor domain containing 1)
- ARL8B (ARF like GTPase 8B)
- TNKS (tankyrase)
- AGAP1 (ArfGAP with GTPase domain, ankyrin repeat and PH domain 1)
- NUP58 (nucleoporin 58)
- NBAS (NBAS subunit of NRZ tethering complex)
- PUM2 (pumilio RNA binding family member 2)
- FBXO42 (F-box protein 42)
- KMT2C (lysine methyltransferase 2C)
- SLK (STE20 like kinase)
- SLC25A36 (solute carrier family 25 member 36)
- BIRC3 (baculoviral IAP repeat containing 3)
- MAPK6 (mitogen-activated protein kinase 6)
- KPNB1 (karyopherin subunit beta 1)
- EWSR1 (EWS RNA binding protein 1)
- TSC22D2 (TSC22 domain family member 2)
- MUC1 (mucin 1, cell surface associated)
- GPX2 (glutathione peroxidase 2)
- SREBF2 (sterol regulatory element binding transcription factor 2)
- TNIK (TRAF2 and NCK interacting kinase)
- SQSTM1 (sequestosome 1)
- PMM2 (phosphomannomutase 2)
- STX18 (syntaxin 18)
- TRIM31 (tripartite motif containing 31)
- HLA-A (major histocompatibility complex, class I, A)
- HMGA1 (high mobility group AT-hook 1)
- SLC3A2 (solute carrier family 3 member 2)
- CALR (calreticulin)
- AHR (aryl hydrocarbon receptor)
- STT3A (STT3 oligosaccharyltransferase complex catalytic subunit A)
- EEPD1 (endonuclease/exonuclease/phosphatase family domain containing 1)
- SDC4 (syndecan 4)
- NEDD4L (NEDD4 like E3 ubiquitin protein ligase)
- DDR1 (discoidin domain receptor tyrosine kinase 1)
- SRPRA (SRP receptor subunit alpha)
- ZNF207 (zinc finger protein 207)
- PPP3R1 (protein phosphatase 3 regulatory subunit B, alpha)
- PIR (pirin)
- KDM3A (lysine demethylase 3A)
- RAD23B (RAD23 nucleotide excision repair protein B)
- HIBADH (3-hydroxyisobutyrate dehydrogenase)
- PSME4 (proteasome activator subunit 4)
- LCN2 (lipocalin 2)
- ARF1 (ARF GTPase 1)

Decreased expression (100):
- HSP90B1 (heat shock protein 90 beta family member 1)
- GAPDH (glyceraldehyde-3-phosphate dehydrogenase)
- EMP1 (epithelial membrane protein 1)
- ITGA6 (integrin subunit alpha 6)
- PDIA3 (protein disulfide isomerase family A member 3)
- HSP90AA1 (heat shock protein 90 alpha family class A member 1)
- ANLN (anillin, actin binding protein)
- LMO7 (LIM domain 7)
- DSPP (dentin sialophosphoprotein)
- PDIA4 (protein disulfide isomerase family A member 4)
- TOP2A (DNA topoisomerase II alpha)
- AHNAK (AHNAK nucleoprotein)
- ITGA2 (integrin subunit alpha 2)
- P4HA1 (prolyl 4-hydroxylase subunit alpha 1)
- AKAP9 (A-kinase anchoring protein 9)
- CALM2 (calmodulin 2)
- PABPC1 (poly(A) binding protein cytoplasmic 1)
- SNX9 (sorting nexin 9)
- RPS6 (ribosomal protein S6)
- GOLGB1 (golgin B1)
- H1-0 (H1.0 linker histone)
- C6orf132 (chromosome 6 open reading frame 132)
- EIF1 (eukaryotic translation initiation factor 1)
- ASPH (aspartate beta-hydroxylase)
- YWHAZ (tyrosine 3-monooxygenase/tryptophan 5-monooxygenase activation protein zeta)
- RRBP1 (ribosome binding protein 1)
- B2M (beta-2-microglobulin)
- APLP2 (amyloid beta precursor like protein 2)
- TPT1 (tumor protein, translationally-controlled 1)
- MKI67 (marker of proliferation Ki-67)
- CD2AP (CD2 associated protein)
- DSG2 (desmoglein 2)
- TMC5 (transmembrane channel like 5)
- LIMA1 (LIM domain and actin binding 1)
- LRRTM4 (leucine rich repeat transmembrane neuronal 4)
- RPS2 (ribosomal protein S2)
- DSTN (destrin, actin depolymerizing factor)
- BCL2L1 (BCL2 like 1)
- BPTF (bromodomain PHD finger transcription factor)
- KMT2A (lysine methyltransferase 2A)
- LIPH (lipase H)
- SERPINB1 (serpin family B member 1)
- NDRG1 (N-myc downstream regulated 1)
- SEL1L (SEL1L adaptor subunit of SYVN1 ubiquitin ligase)
- ARCN1 (archain 1 coat protein complex I subunit delta)
- PPIB (peptidylprolyl isomerase B)
- RHPN2 (rhophilin Rho GTPase binding protein 2)
- SYNE2 (spectrin repeat containing nuclear envelope protein 2)
- SEPTIN9 (septin 9)
- ATM (ATM serine/threonine kinase)
- RPL19 (ribosomal protein L19)
- NUCKS1 (nuclear casein kinase and cyclin dependent kinase substrate 1)
- MINDY2 (MINDY lysine 48 deubiquitinase 2)
- HYOU1 (hypoxia up-regulated 1)
- MYH9 (myosin heavy chain 9)
- WWC1 (WW and C2 domain containing 1)
- YAP1 (Yes1 associated transcriptional regulator)
- PRSS3 (serine protease 3)
- TMEM45B (transmembrane protein 45B)
- AP2B1 (adaptor related protein complex 2 subunit beta 1)
- EHBP1 (EH domain binding protein 1)
- FLNB (filamin B)
- DNAJC3 (DnaJ heat shock protein family (Hsp40) member C3)
- ASAP2 (ArfGAP with SH3 domain, ankyrin repeat and PH domain 2)
- ARL6IP1 (ARL6 interacting reticulophagy regulator 1)
- ALCAM (activated leukocyte cell adhesion molecule)
- PARP4 (poly(ADP-ribose) polymerase family member 4)
- ELF3 (E74 like ETS transcription factor 3)
- CDK19 (cyclin dependent kinase 19)
- RPS8 (ribosomal protein S8)
- SLC38A2 (solute carrier family 38 member 2)
- LRRFIP1 (LRR binding FLII interacting protein 1)
- ADAM10 (ADAM metallopeptidase domain 10)
- TUBB4B (tubulin beta 4B class IVb)
- CD55 (CD55 molecule (Cromer blood group))
- ITGB1 (integrin subunit beta 1)
- EIF2AK2 (eukaryotic translation initiation factor 2 alpha kinase 2)
- ANKRD12 (ankyrin repeat domain 12)
- ACTR2 (actin related protein 2)
- RAD51B (RAD51 paralog B)
- GPRC5A (G protein-coupled receptor class C group 5 member A)
- FBXO11 (F-box protein 11)
- ZNF292 (zinc finger protein 292)
- TNFRSF10B (TNF receptor superfamily member 10b)
- IFI27 (interferon alpha inducible protein 27)
- EZR (ezrin)
- HSP90AB1 (heat shock protein 90 alpha family class B member 1)
- YEATS2 (YEATS domain containing 2)
- MYO9A (myosin IXA)
- S100A10 (S100 calcium binding protein A10)
- NF1 (neurofibromin 1)
- RPS25 (ribosomal protein S25)
- PRAG1 (PEAK1 related, kinase-activating pseudokinase 1)
- CEMIP (cell migration inducing hyaluronidase 1)
- HSD17B12 (hydroxysteroid 17-beta dehydrogenase 12)
- PDIA6 (protein disulfide isomerase family A member 6)
- KTN1 (kinectin 1)
- DSCAM (DS cell adhesion molecule)
- NIPSNAP2 (nipsnap homolog 2)
- SETD5 (SET domain containing 5)

Set: Doxycycline (monohydrate)_KATO III
Doxycycline (monohydrate) perturbation in KATO III cell line (Tahoe Therapeutics)
